Set: CPC016 HEPG2 6H-malonoben-10.0
Species: Homo sapiens
Database: Enrichr library LINCS L1000 Chem Pert
Set type: genes differentially expressed after treatment with a drug or compound
Resource: https://clue.io/

Up-regulated or higher (51):
AKR1B1, LAP3, FERMT2, CYP3A43, CACNG4, JPT2, PIGV, TBC1D1, SLC5A6, ALX3, PATJ, ADH5, CAPN10, AQP1, CD84, BCLAF1, UTP14A, ITGA8, CYLD, UBQLN2, ADRA2B, DNAH9, KIF5C, CA14, DKK3,
CDC40, ATP11A, C5, SMC1A, ACSBG1, CHD8, NQO2, RBM15B, CARMIL1, FAM153A, KCTD5, GAPDH, LMCD1, ADRA2A, BAHCC1, ATP2C1, CACNG5, GABRB3, ARL6IP1, SH3BP5, SMNDC1, HNF4G, COL10A1, FAM149B1, CCL25,
PDGFRL

Down-regulated or lower (17):
BZW1, DPY19L2P2, KNOP1, ID4, RAB11FIP2, CYP1A1, ABR, FLJ11292, AGGF1, DNPH1, CDC14A, EIF5A, ALDH6A1, ID3, EHD1, HEBP2, C2CD2
